CRCGN008_HEPG2_24H:P24
Homo sapiens, Harmonizome dataset Carcinogenome Chemical Perturbation Carcinogenicity Signatures

nitrosoethylmethylamine 1.23 um perturbation at 24 h in HEPG2 (Carcinogenome)

Set type: small molecule perturbation
Association: gene-small molecule perturbation associations by differential expression of gene following small molecule perturbation
Measurement: gene expression by L1000 assay

Increased expression (38):
MYLK JADE2 AMDHD2 MLLT11 INPP4B POLR2K NOSIP ABHD6 HERC6 STK10 PIH1D1 MAMLD1 PRR15L AGL HOXA10 SNAP25 EGF RPS6KA1 CHN1 HOXA10-HOXA9 IL17RB PMM2 TNIP1 NFATC4 TXNL4B
HOXA11 ALDH8A1 TGFBR2 PDZK1 RCOR1 CKS2 CALB1 EPM2AIP1 UGT2A3 PKDREJ HOXC10 RAB17 ZBTB11

Decreased expression (39):
- COG2 (component of oligomeric golgi complex 2)
- FAIM (Fas apoptotic inhibitory molecule)
- ADI1 (acireductone dioxygenase 1)
- LDHD (lactate dehydrogenase D)
- MAP2K5 (mitogen-activated protein kinase kinase 5)
- TLCD3A (TLC domain containing 3A)
- TMEM109 (transmembrane protein 109)
- PKIG (cAMP-dependent protein kinase inhibitor gamma)
- CCNB2 (cyclin B2)
- GNAS (GNAS complex locus)
- OXA1L (OXA1L mitochondrial inner membrane insertase)
- SPAG4 (sperm associated antigen 4)
- PSMD2 (proteasome 26S subunit ubiquitin receptor, non-ATPase 2)
- TWF2 (twinfilin actin binding protein 2)
- ZNF586 (zinc finger protein 586)
- CAB39L (calcium binding protein 39 like)
- PSMD10 (proteasome 26S subunit, non-ATPase 10)
- DERA (deoxyribose-phosphate aldolase)
- AHNAK2 (AHNAK nucleoprotein 2)
- ATP9A (ATPase phospholipid transporting 9A)
- SLC7A5 (solute carrier family 7 member 5)
- LARP6 (La ribonucleoprotein 6, translational regulator)
- NVL (nuclear VCP like)
- SAYSD1 (SAYSVFN motif domain containing 1)
- TARBP1 (tRNA guanosine 2 -O-methyltransferase TARBP1)
- CLTB (clathrin light chain B)
- ZNF274 (zinc finger protein 274)
- CHRFAM7A (CHRNA7 (exons 5-10) and FAM7A (exons A-E) fusion)
- ACKR3 (atypical chemokine receptor 3)
- PRDM14 (PR/SET domain 14)
- CDC25B (cell division cycle 25B)
- SCCPDH (saccharopine dehydrogenase (putative))
- SLC27A6 (solute carrier family 27 member 6)
- ATP1B3 (ATPase Na+/K+ transporting subunit beta 3)
- REEP5 (receptor accessory protein 5)
- CASP7 (caspase 7)
- RBM15B (RNA binding motif protein 15B)
- DUOX2 (dual oxidase 2)
- COL8A2 (collagen type VIII alpha 2 chain)
